# Genes Changed In HD Vs Control iPSCs After 80 D Of Differentiation GSE109534

Organism: Mus musculus
Source: Enrichr library HDSigDB Mouse 2021
Set type: gene signatures collected for Huntington's disease research
Resource: https://www.hdinhd.org/

Genes (201):
Klf2, Dgki, Negr1, Hhip, Rab6a, Inka2, Lsamp, Cbln2, Tmc5, Scn3a, Pcdhb17, Inpp5d, Pcdhb7, Ibsp, Alpk2, Ntn1, H2ac23, Alyreffm7, Arhgap42, Ccdc163, Tfap2b, Scn1a, Col25a1, Slc7a2, Nrp1,
Fgf14, Cfc1, Kcnc2, Gadd45b, P2rx3, Atf5, Retreg1, Col14a1, Slc17a7, Fsip2, Sp5, Nxph1, Tacr1, Pcdha7, Snhg3, Rab27b, Slc7a11, Nkx2-1, Lgi3, Hoxb3, Krt75, Dusp5, Tapt1, Zic3, Guca1a,
H2ac13, Atp8b1, Cmtm8, Gad1, Btg2, Snai1, Neurod4, Vgll3, Orc6, Ntng1, Ntrk1, Xkr4, Stk17b, Scn2a, Wfdc1, Calhm5, Fst, Brs3, Amigo2, Kcnma1, Ptger3, Pcdh15, Slc22a15, Sgk1, Spon1,
Cav1, Mpz, Gfra1, Chn2, Htr7, Sesn1, Cacnb4, Enpp2, Insrr, Hs6st3, H2bc6, Mgll, Parp8, Col8a1, Shh, Nkx6-2, Lrrk2, Hmx1, Slc2a3, Abat, Rasgrf2, Gipc3, Lhx8, Gbx2, Gstm7,
Insyn2a, Lrp2, Itm2a, Kdr, Col23a1, Col22a1, Smim10l2a, Aen, Snx19, Dchs2, Trh, Dram1, Glrx5, Tmprss13, Rubcnl, H2ac4, Tstd1, Irak1, Alcam, Plaur, Ptchd4, Aldh5a1, Sohlh2, Clec18a, H2ac19,
Ildr2, Agt, Emb, Pcdha3, Cntnap4, Pcdha6, Zmat3, Ets1, Mdm2, Rrm2b, Osbpl3, Pcdha2, Corin, Pcdhb13, Slc30a3, Irx5, H2bc18, Cdh10, Ddc, Gstm2, Sptssb, Arhgap24, Lhx6, Cdkn1a, Ddx39a,
Gstm5, Hotairm1, Entpd3, Alg10, Rapgef4, Gria4, Fas, Pappa, Pde8b, Pcdhb18, Sema3c, Cyp26a1, H2ac22, Steap3, Pcdha8, Pcdha9, Nxph2, H3c13, Frzb, Fen1, Gpr137c, Khdrbs3, Pcdhb16, Pkib, Cdh8,
C1ql4, Plxnc1, Phlda3, Trim9, Cav2, Nefl, Tigar, Fam135b, Lif, Nkx6-1, Frem2, Robo1, Nptx1, Pcdhb19, Parp14, H2aj, Scn7a, Iapp, Npy2r, Peg10, Kcnh5, Eef2kmt, Eda2r, Psca, H2ac12,
Postn

Study: GSE109534
